Organism: Homo sapiens
Source: Harmonizome dataset NIBR DRUG-seq U2OS MoA Box Gene Expression Profiles
Set type: drug perturbation
Association: gene-drug perturbation associations by differential expression of gene following drug perturbation
Measurement: gene expression by RNA-seq

Increased expression (10):
- BUD31 (BUD31 spliceosome associated protein)
- FAU (FAU ubiquitin like and ribosomal protein S30 fusion)
- THOC6 (THO complex subunit 6)
- PPDPF (pancreatic progenitor cell differentiation and proliferation factor)
- RPL18 (ribosomal protein L18)
- RPS29 (ribosomal protein S29)
- NDUFA11 (NADH:ubiquinone oxidoreductase subunit A11)
- PTCD1 (pentatricopeptide repeat domain 1)
- RPL37A (ribosomal protein L37a)
- RPL41 (ribosomal protein L41)

Decreased expression (9):
- NOLC1 (nucleolar and coiled-body phosphoprotein 1)
- CCDC102A (coiled-coil domain containing 102A)
- SGPL1 (sphingosine-1-phosphate lyase 1)
- TMEM167B (transmembrane protein 167B)
- NFKBIA (NFKB inhibitor alpha)
- PKM (pyruvate kinase M1/2)
- FAF2 (Fas associated factor family member 2)
- GRN (granulin precursor)
- METTL2A (methyltransferase 2A, tRNA N3-cytidine)

Gene list: BC-22-DS93_0.01uM
Dose=0.01uM, 4-(2-Cyano-5-ethyl-7,7,10,10-tetramethyl-8,9-dihydronaphtho[2,3-b][1,5]benzodiazepin-12-yl)-2-fluorobenzoic acid, Retinoid RXRalpha Antagonists targeting RXRA (Novartis, 23626229)
Link: https://pubchem.ncbi.nlm.nih.gov/compound/23626229
